Organism: Homo sapiens
Source: Enrichr library LINCS L1000 Chem Pert
Set type: genes differentially expressed after treatment with a drug or compound
Resource: https://clue.io/

Up-regulated or higher (156):
COLGALT2, COL1A1, GRM7, IVNS1ABP, MPIG6B, ADRA2B, TCP11L1, ZNF79, CH25H, CCHCR1, APOBEC3A, ARID1A, PSG3, CDH3, CKLF, ADCYAP1, BTF3P11, CA12, CXCL10, OGFOD3, CACNA1D, HLA-C, NOS3, PTK2B, PKP3,
TRIM13, TANC2, UTP14A, C5, CAPN10, KCNN1, CAPRIN1, MT1G, DNMT3L, MLEC, HAVCR1, REEP4, CD40, NOTCH1, HUNK, NSDHL, CCR9, HTR5A, PNLIPRP2, GOSR1, CCND2, STK10, APEH, CGGBP1, MBNL1,
IDUA, TAPBPL, NABP1, CD44, NR0B1, HIGD1B, MEIS3P1, CFH, DEFB1, CYP2E1, HUS1, RFX1, UBQLN2, CGREF1, TBC1D1, DTNA, COPS8, CCNA2, CAST, PAX4, OTOF, ARHGAP28, DPM2, EZH1, TANK,
OAT, CCL25, NPRL3, CRBN, ZNHIT6, ZNF329, ITGBL1, CEP76, TCF12, PRKX, TKFC, AQP1, BCL7C, ZNF783, ATXN10, ZNHIT2, B4GALT4, ING1, ANKRD12, EP300, AKR1C2, ERAP1, AGL, NAXD, IGHM,
TAX1BP1, DYRK2, NRF1, HLF, LOX, HSPG2, QPCTL, COPS7B, EPHA3, NCR3, ASRGL1, XK, NBR1, ITGA4, NR0B2, CCND1, CYP1A2, A4GALT, APOBEC3B, ARHGEF3, ECEL1, CCDC22, ELAVL1, PAIP1, EDEM3,
KIRREL1, HIGD2A, PDE3B, EEF1D, FOSL2, CALM3, ETV2, GNG5, LSM14A, MTMR7, CPD, MAGOHB, EI24, NPM1, NEMP1, DCAF11, MAB21L1, DLEC1, LMO4, HNF4G, INF2, NPEPL1, DAZAP2, PLCE1, HINT1,
HSPH1, MAP2K2, BCL10, GAPDH, NPAS1, CDK10

Down-regulated or lower (141):
- ABCD1 (ATP binding cassette subfamily D member 1)
- ACSBG1 (acyl-CoA synthetase bubblegum family member 1)
- ADAMTS9 (ADAM metallopeptidase with thrombospondin type 1 motif 9)
- ADCY2 (adenylate cyclase 2)
- ADGRB3 (adhesion G protein-coupled receptor B3)
- ADGRE3 (adhesion G protein-coupled receptor E3)
- AKAP13 (A-kinase anchoring protein 13)
- AKAP9 (A-kinase anchoring protein 9)
- ALAD (aminolevulinate dehydratase)
- ALOX12B (arachidonate 12-lipoxygenase, 12R type)
- AMD1 (adenosylmethionine decarboxylase 1)
- AMH (anti-Mullerian hormone)
- APOA1 (apolipoprotein A1)
- APPBP2 (amyloid beta precursor protein binding protein 2)
- ARHGAP26 (Rho GTPase activating protein 26)
- ARL1 (ARF like GTPase 1)
- ASB1 (ankyrin repeat and SOCS box containing 1)
- ASGR2 (asialoglycoprotein receptor 2)
- ASNS (asparagine synthetase (glutamine-hydrolyzing))
- ATF7IP (activating transcription factor 7 interacting protein)
- ATP2C1 (ATPase secretory pathway Ca2+ transporting 1)
- ATP5MJ (ATP synthase membrane subunit j)
- ATP6V1D (ATPase H+ transporting V1 subunit D)
- ATXN7L1 (ataxin 7 like 1)
- AURKA (aurora kinase A)
- BACH1 (BTB domain and CNC homolog 1)
- BCLAF1 (BCL2 associated transcription factor 1)
- BDH1 (3-hydroxybutyrate dehydrogenase 1)
- BTN3A1 (butyrophilin subfamily 3 member A1)
- CABP1 (calcium binding protein 1)
- CACFD1 (calcium channel flower domain containing 1)
- CACNG1 (calcium voltage-gated channel auxiliary subunit gamma 1)
- CACNG2 (calcium voltage-gated channel auxiliary subunit gamma 2)
- CALCB (calcitonin related polypeptide beta)
- CALU (calumenin)
- CASP3 (caspase 3)
- CD84 (CD84 molecule)
- CDC16 (cell division cycle 16)
- CDH18 (cadherin 18)
- CDHR5 (cadherin related family member 5)
- CHD3 (chromodomain helicase DNA binding protein 3)
- CHRNA4 (cholinergic receptor nicotinic alpha 4 subunit)
- CLEC5A (C-type lectin domain containing 5A)
- CLN3 (CLN3 lysosomal/endosomal transmembrane protein, battenin)
- CLTC (clathrin heavy chain)
- CLUL1 (clusterin like 1)
- CNOT4 (CCR4-NOT transcription complex subunit 4)
- COBLL1 (cordon-bleu WH2 repeat protein like 1)
- COL10A1 (collagen type X alpha 1 chain)
- COL11A1 (collagen type XI alpha 1 chain)
- COL16A1 (collagen type XVI alpha 1 chain)
- COL4A6 (collagen type IV alpha 6 chain)
- COMT (catechol-O-methyltransferase)
- CPNE6 (copine 6)
- CRISP3 (cysteine rich secretory protein 3)
- CRK (CRK proto-oncogene, adaptor protein)
- CRYZ (crystallin zeta)
- DCAKD (dephospho-CoA kinase domain containing)
- DEGS1 (delta 4-desaturase, sphingolipid 1)
- DHRS7B (dehydrogenase/reductase 7B)
- DNAAF1 (dynein axonemal assembly factor 1)
- DNAJC4 (DnaJ heat shock protein family (Hsp40) member C4)
- DNPH1 (2'-deoxynucleoside 5'-phosphate N-hydrolase 1)
- DOT1L (DOT1 like histone lysine methyltransferase)
- DPY19L2P2 (DPY19L2 pseudogene 2)
- DSP (desmoplakin)
- DUSP3 (dual specificity phosphatase 3)
- E2F3 (E2F transcription factor 3)
- EED (embryonic ectoderm development)
- EFNA4 (ephrin A4)
- EGFR (epidermal growth factor receptor)
- EIF4EBP1 (eukaryotic translation initiation factor 4E binding protein 1)
- EIF5A2 (eukaryotic translation initiation factor 5A2)
- ELF4 (E74 like ETS transcription factor 4)
- ELK4 (ETS transcription factor ELK4)
- ETV5 (ETS variant transcription factor 5)
- EVA1B (eva-1 homolog B)
- EYA2 (EYA transcriptional coactivator and phosphatase 2)
- FBN1 (fibrillin 1)
- FERMT2 (FERM domain containing kindlin 2)
- FGFR2 (fibroblast growth factor receptor 2)
- FKBP11 (FKBP prolyl isomerase 11)
- FLAD1 (flavin adenine dinucleotide synthetase 1)
- FLJ11292
- FOLH1 (folate hydrolase 1)
- FUT2 (fucosyltransferase 2 (H blood group))
- GABRG2 (gamma-aminobutyric acid type A receptor subunit gamma2)
- GFI1B (growth factor independent 1B transcriptional repressor)
- GIP (gastric inhibitory polypeptide)
- GLRX (glutaredoxin)
- GMIP (GEM interacting protein)
- GPX7 (glutathione peroxidase 7)
- GTF2E2 (general transcription factor IIE subunit 2)
- GTPBP4 (GTP binding protein 4)
- GUCY1A2 (guanylate cyclase 1 soluble subunit alpha 2)
- H2AC8 (H2A clustered histone 8)
- HAMP (hepcidin antimicrobial peptide)
- HLA-DMA (major histocompatibility complex, class II, DM alpha)
- HMGCS1 (3-hydroxy-3-methylglutaryl-CoA synthase 1)
- HROB (homologous recombination factor with OB-fold)
- IKBKE (inhibitor of nuclear factor kappa B kinase subunit epsilon)
- IL1B (interleukin 1 beta)
- IL27RA (interleukin 27 receptor subunit alpha)
- ITIH4 (inter-alpha-trypsin inhibitor heavy chain 4)
- JMJD6 (jumonji domain containing 6, arginine demethylase and lysine hydroxylase)
- KIFBP (kinesin family binding protein)
- LAMA3 (laminin subunit alpha 3)
- LINC00574 (long independently transcribed non-coding RNA 574)
- LINC01565 (long independently transcribed non-coding RNA 1565)
- LRRC41 (leucine rich repeat containing 41)
- LSR (lipolysis stimulated lipoprotein receptor)
- MACF1 (microtubule actin crosslinking factor 1)
- MAPKAPK5 (MAPK activated protein kinase 5)
- MIF (macrophage migration inhibitory factor)
- NENF (neudesin neurotrophic factor)
- NIPSNAP1 (nipsnap homolog 1)
- OLFML2B (olfactomedin like 2B)
- OXCT1 (3-oxoacid CoA-transferase 1)
- PAICS (phosphoribosylaminoimidazole carboxylase and phosphoribosylaminoimidazolesuccinocarboxamide synthase)
- PARP2 (poly(ADP-ribose) polymerase 2)
- PCM1 (pericentriolar material 1)
- PIGB (phosphatidylinositol glycan anchor biosynthesis class B)
- POP4 (POP4 ribonuclease P/MRP subunit)
- PRKACA (protein kinase cAMP-activated catalytic subunit alpha)
- PTPRC (protein tyrosine phosphatase receptor type C)
- PUF60 (poly(U) binding splicing factor 60)
- PXN (paxillin)
- RPL39L (ribosomal protein L39 like)
- RPN1 (ribophorin I)
- RRN3 (RNA polymerase I transcription factor RRN3)
- RXYLT1 (ribitol xylosyltransferase 1)
- SLC25A16 (solute carrier family 25 member 16)
- SLC37A4 (solute carrier family 37 member 4)
- STAT5B (signal transducer and activator of transcription 5B)
- TFDP1 (transcription factor Dp-1)
- TGFBR2 (transforming growth factor beta receptor 2)
- TIMM17B (translocase of inner mitochondrial membrane 17B)
- TRAM2 (translocation associated membrane protein 2)
- TXNL4B (thioredoxin like 4B)
- WDR83OS (WD repeat domain 83 opposite strand)
- XBP1 (X-box binding protein 1)

Gene set: CPC001 HCC515 24H-ikk 16-10.0
